Organism: Homo sapiens
Source: Enrichr library LINCS L1000 Chem Pert Consensus Sigs
Set type: genes differentially expressed after treatment with a drug or compound
Resource: https://maayanlab.cloud/sigcom-lincs/#/Download

Up-regulated or higher (247):
ABCA3, ABCG2, ACE2, ADAT1, ADCY1, ADGRE5, ADH5, ADI1, AKAP7, ALAS2, ALDH6A1, AMACR, ANXA2, ANXA9, APBB2, APOBEC3B, AREG, ARHGAP29, BMP2, BPHL, BRINP3, CA10, CALCOCO2, CARD10, CASP2,
CD9, CDC42SE1, CENPE, CES1, CHMP4A, CHTOP, CIAO3, CKB, CLDN7, CLIC3, CPOX, CSGALNACT1, CTBP2, CYCS, CYP4B1, DACH1, DDAH1, DEGS1, DHTKD1, DLG5, DNAJC12, DNAJC6, DNM1L, DRAM1, DSTN,
DYNLT1, E2F2, EEF1A2, EIF2S3, EMILIN1, ENAH, ENDOG, EPCAM, EPHB2, EPPK1, ERBB4, ESRRG, EXOSC4, EZR, FABP1, FABP6, FAM171A1, FEZ1, FKBP5, FOLR1, FSTL3, FTH1, GALNT11, GAP43, GATA3,
GCH1, GFI1, GIPC2, GNPTAB, GPM6A, GRB14, GREB1, GRIA2, GRWD1, GSDME, HACD1, HAND1, HBB, HBD, HBZ, HEPH, HMOX1, HOMER3, HOXA10, HOXC6, HSD11B2, HSPA1A, HSPB8, IDH2, IGFBP2,
IGSF3, IL17RB, IL27RA, IL32, IRX4, ITK, JADE3, KCNJ16, KCNMA1, KIAA0232, KIF23, LGALS3, LGR5, LIMCH1, LIN37, LRRN3, MAB21L2, MAFB, MAGEB2, MAMLD1, MAOB, MAST4, MAVS, METRN, MFAP3L,
MICALL2, MLF1, MMP3, MMRN1, MPO, MRPS16, MSLN, MUC2, MYB, MYO6, MYRIP, NBEA, NDC80, NDRG1, NELL2, NLRP2, NOL4, NUDT4, NUP85, NUTF2, NVL, ODC1, OLFM1, PAGE4, PALLD,
PBLD, PCCB, PCDH9, PCNA, PCOLCE2, PDZK1, PHOX2B, PIEZO1, PLAU, PLEKHO1, PLPPR1, PLSCR3, PNKP, POLR2I, PPBP, PPOX, PPP1R7, PPP3CA, PRKCA, PRKCH, PRPF4, PRR15L, PRUNE2, PTGES, RAB29,
RAB33B, RACGAP1, RAD23B, RAD51AP1, RAMP1, RBM34, RBM47, RDH11, RELB, RETREG1, RGCC, RHOB, RNF41, RNFT2, RRAD, RRAS2, RRM2, RWDD2A, S100A10, SAMD4A, SCN3A, SDC4, SELENOW, SERPINB6, SERPINB9,
SHCBP1, SKA1, SLC17A3, SLC19A2, SLC22A4, SLC27A2, SLC3A1, SLC4A1, SLC6A8, SMC1A, SNX11, SORBS2, SORD, SPA17, SUCLG2, SULF1, SUSD5, TBX3, TDG, TFF1, THBS3, TIAM1, TMEM35A, TMOD1, TMX4,
TNIK, TOB1, TPD52L1, TPPP3, TRAF5, TRH, TRIM32, TTC39A, TUBA1A, TUBB2B, TUBGCP3, UFC1, UGDH, VCL, VSIG4, WFDC1, WT1, ZBBX, ZBTB16, ZBTB18, ZDHHC14, ZNF365

Down-regulated or lower (250):
ANXA10, SPEN, PLAC8, PPL, FCGBP, CYBA, MUC5AC, PTX3, PLS3, LAMA4, CD36, HBP1, GATM, CTSE, TYRP1, LXN, CFH, HEY1, TM4SF1, PLEKHA5, ADRA2A, NRP1, IFI44, CPVL, EPHX1,
ADAMTS1, BEX1, MX2, LPXN, HSD17B2, ATP2A3, CD52, CHST15, IFRD1, KRT5, AQP1, PDGFD, G0S2, TNFSF10, KCNJ2, C3, IFITM3, ADGRG2, C7, APOL1, SDC1, SELENOP, SERPINI1, LAT2, RAC2,
LOXL2, IL1RN, STC1, CAPN3, BHLHE41, CALML3, SEMA3C, EPHA3, HNMT, CLIC2, ENG, GAS1, IFIT3, HSD17B11, EVI2A, IRF8, IFITM2, TXNDC9, CRABP2, CASP1, CCNL1, RSAD2, PEG10, AKR1C3, SERPINF1,
RUNX3, EIF5, LY96, CLDN5, CRK, SPINK1, BCL11A, EXT1, TNFAIP2, CEACAM1, SLPI, PLBD1, CD83, PRKCQ, TPBG, ABCA1, TUBA4A, OASL, MMP7, CXCL12, ABCA8, HERC5, GPR37, IL6, RGS1,
MBP, MLPH, ID1, KRT15, CDKN3, AKR1C1, CP, NAMPT, SERPINE2, ADH1B, TGFB1, GPM6B, MAP4K4, SPRY2, WNT5A, GOLT1B, BACE2, SLCO2A1, ITGB1BP1, S100A2, TMEM45A, GCNT3, ADAM28, LDB2, BST2,
MT1HL1, DHRS9, KRT17, CEACAM6, CSTA, SLC2A10, DHDDS, NR3C1, DPYSL2, COL15A1, SST, TRIP6, LCN2, PLK2, MARCKS, SALL2, NR1D2, AKR1C2, LGALS3BP, BCL2A1, FNDC3B, CD74, IFI44L, IFITM1, ACVR2A,
TPM4, HLA-DRA, CH25H, PLVAP, FZD10, TFPI2, SLC6A14, HPGD, NUAK1, TIMP3, MAFF, KIAA0930, ENPP2, IDO1, ST6GALNAC2, KRT23, MT1H, S100A9, GPATCH8, DEPP1, DPYD, NOTCH1, HOPX, BICC1, TNC,
GJA1, CXCR4, PSMD10, AKR1B10, APOC1, FKBP1B, CDH3, SGCE, INPP4B, SOWAHC, RPS4Y1, A2M, MET, CPD, PLXNC1, TGFBI, ANOS1, ABCC5, CA2, SPRY1, TFF2, MFAP2, LAMP5, PDE1A, IFIT2,
SFTPC, IFI16, CXCL14, THBD, GSTA4, POU2AF1, ADGRL2, LTF, TYR, SSBP2, TFPI, GPX2, SPRR1B, CFB, SASH1, MT1X, ARMCX2, TBC1D8, TNNT1, MT1E, DKK4, SRGN, KCNJ15, SKAP2, DNAJB9,
CD59, SPINK5, HTRA1, INHBB, CDC20, CTSH, CCL19, RCAN2, VAT1, TRIB2, IFIT1, PIEZO2, KRT6B, CLEC2B, IKZF1, ASPH, DNAJA3, PLAT, IRS1, LMO2, HCLS1, FABP4, ETV5, VDAC1, FGFR1

Set: Trans-Cinnamaldehyde
